# Cisplatin-1.17 mg/kg in Saline-Rat-Liver-0.25d

Organism: Rattus norvegicus
Source: Enrichr library DrugMatrix
Set type: genes differentially expressed in rat or human cells and tissues after a compound
Resource: https://ntp.niehs.nih.gov/drugmatrix/

Up-regulated or higher (291):
Gda, Ugdh, Tat, Stmp1, Gstt3, Ywhag, Banf1, Nupr1, Rps17, Rps10, Rdh16, Akr7a3, Mcrip2, Pfkfb1, Selenbp1, Akr1a1, Micos10, Echdc2, Rps6, Ncln, Gclm, Mvk, Cox19, Sars1, Taldo1,
Uqcrc2, Rida, Sert1, Nr1h3, Cnpy3, Prodh2, Mif, Rpl18, Coa5, Gpat4, Inmt, Ctdsp1, Mbd3, A2m, Ndufb8, Slc25a33, Cyp3a18, Hmga2, Dcxr, Akap4, Rmnd5a, Rarres2, Adh1c, Pbld1, Nqo1,
Capn15, Prdx1, Pxmp2, Smad5, Dst, Mrps23, Clk4, Fads1, Jade1, Mat1a, Rpl12, Nlgn2, Os9, Cpt1a, Trappc6a, Gne, Vps29, Plpp2, Ninj1, Usp2, Emc3, Ghdc, Proc, Gsr, Gars1,
Cyb5a, Zfp354a, Pts, Rpl32, Lage3, Cyp4f6, Fam120a, C3, Hexa, Son, Kdelr1, Med1, Pold4, Bri3, Psmd3, Prkd3, Rnf19a, Fbxo21, Tmem205, Spp2, Mcee, Mpnd, Decr1, Gmppa, Pfdn1,
LOC679725, Cp, Lamtor4, Fcna, Trap1, Farsb, Tmem150a, Fam111a, Nptxr, Apoa1, Kgd4, Popdc2, Ppp4r3a, Ccs, Rnd2, Serpina3m, Rexo2, Abhd14b, Ang, Hbs1l, Stard10, Ssr4, Glod5, Mrps18b, Lamtor2,
Cxcl1, Dohh, Pxmp4, Tars1, Cisd3, Pole4, Vps51, Tmem256, Plau, Apoa5, Asic3, Sult2a1, Ptgis, Klf15, Hspa8, Adora3, Serp1, Azgp1, Cyp3a23-3a1, Rps11, Stbd1, Cideb, Tnfsf12, Hspb3, Usp5,
Cops9, Serpina3n, Prph, Eif3g, Pecr, Cyp2c6, Msmo1, Apoe, Exosc5, Immt, Eif2s2, Stat3, Ptgr1, Fmo1, Hmgcr, Apoo, Pkig, Atp5mf, Apcs, Trappc1, Cox7b, Gsta3, Eci3, Glul, Dazap1,
Dgat2, Dapk1, Manf, F5, C18h18orf32, Atp6v1c1, Snrnp25, Anapc11, Cyp1a2, Atp5mc3, Bsg, Rps3a, Tmem14c, Grhpr, Rraga, Psmc4, Dhrs1, Rcl1, Pnp, Msrb1, Psme1, Pccb, Usf2, Sdc2, Tyrobp,
Pc, Tst, Stat2, Irak1, Hprt1, RGD1561181, C1qa, Ssr2, Mag, Abcf2, Adh4, Tmem134, Hacl1, Glmp, Asgr2, Aox1, Ldha, Anpep, Tor1a, Phpt1, Cd74, Tob2, Tmt1a, Pyroxd2, Itih3,
Dlc1, Tardbp, Ubr4, Slc37a4, Nr1i2, Pck1, Uqcrh, Atp5mc1, Psmb3, Serping1, P4ha2, Galnt2, Mrpl17, Jagn1, Hp, Nrbp2, Fetub, Eif4g2, Cmbl, Psma2, Ahcy, Mrps35, Ftcd, Hadh, Plg,
Plbd2, Tsku, Hsd17b2, Mrps5, Tns1, Esd, Atp6v0b, Tp53i13, Nit1, Eef1b2, Ibsp, UGT1A6, Rpl6, Fth1, Mfsd2a, Retsat, Ubl4a, Pet100, Slc22a18, Cstb, Chst10, Gys2, Pabir1, Gc, Rps15,
Apoa2, Atp5f1c, Ppp1ca, Mmp2, Uox, Vdac2, Cdo1, Rpl39, Selenop, Polr2i, Khk, Sdhb, Cyp51, Urah, Nap1l4, Degs1

Down-regulated or lower (309):
Haao Emc10 Slc27a2 Akr1d1 Zeb1 RGD1565889 Me1 Psma5 Vtn Dlat RGD1565157 C1s Gstm1 Timm8a1 Acly Unc50 Fbp1 Rab11a Cyp2a2 Pnpt1 Ctsc Ppp1r3c Cyp2c22 Ca3 Kansl1l
Hacd2 Adss2 Amacr Sec11a LOC498277 Sod2 Pdia5 Rpl10 Map2k5 Paxx Fcgrt Rcbtb2 Rab38 Npm1 Havcr1 Acaa2 Apoc1 Cyp2e1 Sorbs2 Sc5d Ubl3 Sub1 Comt Isca2 Cmc1
Rps8 Slc16a1 Aif1 Prelid1 Macroh2a1 Mterf4 Cth Mgst1 Tnfrsf9 Egfr Nae1 Nr1h4 Hnrnpk Cisd1 Ncl-ps1 Cavin3 Dstn Sparc Alb Sar1b C4bpb Gls2 Sult1e1 Aldh3a2 Dpyd
Desi2 SULT1C1 Txn1 Grpel1 Lsr Acsl1 Psmc1 LOC120101643 Agpat2 Dpys G3bp2 Sec11c Scp2 Tprg1l Mal2 Maob Swi5 Ethe1 Fgb Bet1 Nrep Nnt Aadac Clec4f Pgrmc2
Ces1c Calm2 Fasn Pdia4 Myd88 Mrps7 S100a16 Unc5a Tmbim6 Tmed7 Mbl1 Acp2 Ubqln1 Rnase4 Cdh1 Sparcl1 Gckr Icam1 Baat Hsd17b6 Hspe1 Adipor2 Rab3ip Churc1 Echs1
Tbca C1h11orf58 Nsdhl Cfi H1f0 Abcb11 Dmgdh Gjb1 P4hb Crot Rbp1 Pdcd6ip Clpx Gck Cebpa Agxt2 Atp5mc2 Cept1 Cdc50a Pnrc1 Gnmt LOC685548 Csde1 Mst1 Ltap1
Tent2 Fndc3a Txnip Cyp2c11 Crem Pemt Kynu Asgr1 G0s2 Fbxo9 Prdx4 Use1 C4bpa Hmgcs1 Hrg Gucy1b2 Fah Sds Cbr4 Arf5 Babam1 Ube2b Tsc22d1 Acsl4 Pon1
Gdi2 Slc40a1 Rbm25l1 Dhtkd1 Slco1a1 Ephx1 Atrn Ppp2r1b Pttg1ip Cmpk1 Slc25a10 Rbm8a Erlin1 Psmg1 Anp32a Atp5pb Acadl Notch2 Pex13 Cib2 Dram2 Tspan12 Mrpl15 Herpud1 Macrod1
Akr1c14 Mtch2 Tmed2 Tollip Vdac3 Tm9sf2 Bcap31 Mrfap1 Psma6 Psma4 Avpr1a Slc25a20 Ctsf Lamp2 Socs2 Fh Timm23 Canx Fbxw5 Fabp7 Rpsa Atp13a1 Pdia3 Rpp14 Phb2
Gldc Ankrd13c Araf RGD1564906 Selenof Cyp2f4 Txndc12 Adtrp G6pc1 Nme2 Tmem176a Cd99l2 Pgrmc1 Slc10a1 Selenow Slc2a2 Lias Ndufb11 Hibadh Rnf10 Naxd Bckdhb Tram1 Gnpnat1 Mtarc2
Ldhal1 Hao2 Serpind1 Pmpca Emc2 Enpep Psme2 Ndufb10 Vkorc1 Zfp36l1 Akr1c3 Snw1 Eif2s1 Gdf15 Cycs Wdr11 Ddc Sigmar1 Acads Cd302 Mpc1 Ugt2b15 Xirp1 Chchd3 Ostf1
Acox2 Slc22a7 RT1-Da Snrpel1 Polr2g Lcat Hsd3b7 Nudt7 Insig2 C9 Hnrnpm Acaa1b Serpina10 Stac3 Plrg1 Otc Guk1 Ivd Pgam1 Mdh2 Ndufa5 Nedd8 Serpina3c Csrp1 Il1rap
Tmem50a Nfe2l2 Pnrc2 Adi1 HSD3B Ppp1cb Ccl6 Lypla2 Psmc2
